Gene list: CPC016 A375 6H-camptothecin-10.0
Species: Homo sapiens
Database: Enrichr library LINCS L1000 Chem Pert
Set type: genes differentially expressed after treatment with a drug or compound
Resource: https://clue.io/

Up-regulated or higher (95):
- UTP14A (UTP14A small subunit processome component)
- DPT (dermatopontin)
- ATXN2L (ataxin 2 like)
- L1CAM (L1 cell adhesion molecule)
- PPP2R5D (protein phosphatase 2 regulatory subunit B'delta)
- XBP1 (X-box binding protein 1)
- CACNA1I (calcium voltage-gated channel subunit alpha1 I)
- CALU (calumenin)
- ZNF512B (zinc finger protein 512B)
- HYMAI (hydatidiform mole associated and imprinted)
- SMNDC1 (survival motor neuron domain containing 1)
- NEU2 (neuraminidase 2)
- NR2F6 (nuclear receptor subfamily 2 group F member 6)
- PTPRF (protein tyrosine phosphatase receptor type F)
- COPZ2 (coat protein complex I subunit zeta 2)
- EID1 (EP300 interacting inhibitor of differentiation 1)
- BCLAF1 (BCL2 associated transcription factor 1)
- CD44 (CD44 molecule (IN blood group))
- TM4SF1 (transmembrane 4 L six family member 1)
- NRSN2 (neurensin 2)
- ITGB3 (integrin subunit beta 3)
- HNF4G (hepatocyte nuclear factor 4 gamma)
- RARB (retinoic acid receptor beta)
- IL1R1 (interleukin 1 receptor type 1)
- CHD8 (chromodomain helicase DNA binding protein 8)
- LAMB4 (laminin subunit beta 4)
- ZNF148 (zinc finger protein 148)
- TGFB2 (transforming growth factor beta 2)
- CD164 (CD164 molecule)
- PHKB (phosphorylase kinase regulatory subunit beta)
- TMT1A (thiol methyltransferase 1A)
- UBAP2L (ubiquitin associated protein 2 like)
- ICAM3 (intercellular adhesion molecule 3)
- NR0B2 (nuclear receptor subfamily 0 group B member 2)
- IFI44L (interferon induced protein 44 like)
- UBQLN2 (ubiquilin 2)
- AURKA (aurora kinase A)
- IFT81 (intraflagellar transport 81)
- NABP1 (nucleic acid binding protein 1)
- EN1 (engrailed homeobox 1)
- DOCK9 (dedicator of cytokinesis 9)
- AP2S1 (adaptor related protein complex 2 subunit sigma 1)
- NRTN (neurturin)
- AGRN (agrin)
- DYNC1LI2 (dynein cytoplasmic 1 light intermediate chain 2)
- PDE4DIP (phosphodiesterase 4D interacting protein)
- EMC7 (ER membrane protein complex subunit 7)
- CLDN7 (claudin 7)
- NPBWR2 (neuropeptides B and W receptor 2)
- CACNG4 (calcium voltage-gated channel auxiliary subunit gamma 4)
- ST3GAL6 (ST3 beta-galactoside alpha-2,3-sialyltransferase 6)
- CARMIL1 (capping protein regulator and myosin 1 linker 1)
- AGER (advanced glycosylation end-product specific receptor)
- ARHGAP33 (Rho GTPase activating protein 33)
- DLEC1 (DLEC1 cilia and flagella associated protein)
- ITGB4 (integrin subunit beta 4)
- PLCB3 (phospholipase C beta 3)
- CACNG5 (calcium voltage-gated channel auxiliary subunit gamma 5)
- PHC1 (polyhomeotic homolog 1)
- CALHM2 (calcium homeostasis modulator family member 2)
- ADAMTS7 (ADAM metallopeptidase with thrombospondin type 1 motif 7)
- NR0B1 (nuclear receptor subfamily 0 group B member 1)
- ATP2B3 (ATPase plasma membrane Ca2+ transporting 3)
- MAU2 (MAU2 sister chromatid cohesion factor)
- CAPN10 (calpain 10)
- ATP5MJ (ATP synthase membrane subunit j)
- ID4 (inhibitor of DNA binding 4)
- UBE2C (ubiquitin conjugating enzyme E2 C)
- LOC220594
- EPS8 (EGFR pathway substrate 8, signaling adaptor)
- TNK2 (tyrosine kinase non receptor 2)
- PMPCA (peptidase, mitochondrial processing subunit alpha)
- ARID5B (AT-rich interaction domain 5B)
- ABHD2 (abhydrolase domain containing 2, acylglycerol lipase)
- SLC26A1 (solute carrier family 26 member 1)
- ABCE1 (ATP binding cassette subfamily E member 1)
- NPAS1 (neuronal PAS domain protein 1)
- COL2A1 (collagen type II alpha 1 chain)
- ADCYAP1 (adenylate cyclase activating polypeptide 1)
- GHR (growth hormone receptor)
- PMP22 (peripheral myelin protein 22)
- OPRM1 (opioid receptor mu 1)
- GTF2E2 (general transcription factor IIE subunit 2)
- AAGAB (alpha and gamma adaptin binding protein)
- DICER1 (dicer 1, ribonuclease III)
- CBLL1 (Cbl proto-oncogene like 1)
- KRT10 (keratin 10)
- LIMCH1 (LIM and calponin homology domains 1)
- IREB2 (iron responsive element binding protein 2)
- TMEM97 (transmembrane protein 97)
- PNLIPRP2 (pancreatic lipase related protein 2 (gene/pseudogene))
- ARHGAP35 (Rho GTPase activating protein 35)
- DHX9 (DExH-box helicase 9)
- NPR2 (natriuretic peptide receptor 2)
- LAP3 (leucine aminopeptidase 3)

Down-regulated or lower (70):
- ACTB (actin beta)
- ACVR2B (activin A receptor type 2B)
- ACVRL1 (activin A receptor like type 1)
- AGRP (agouti related neuropeptide)
- AHSP (alpha hemoglobin stabilizing protein)
- AKAP8 (A-kinase anchoring protein 8)
- AMACR (alpha-methylacyl-CoA racemase)
- AMDHD2 (amidohydrolase domain containing 2)
- ANGPTL2 (angiopoietin like 2)
- ANKRD10 (ankyrin repeat domain 10)
- APPBP2 (amyloid beta precursor protein binding protein 2)
- ASMT (acetylserotonin O-methyltransferase)
- AVPR1A (arginine vasopressin receptor 1A)
- BABAM2 (BRISC and BRCA1 A complex member 2)
- BBS4 (Bardet-Biedl syndrome 4)
- BHLHE40 (basic helix-loop-helix family member e40)
- CALCA (calcitonin related polypeptide alpha)
- CASP3 (caspase 3)
- CBR3 (carbonyl reductase 3)
- CBX4 (chromobox 4)
- CDHR1 (cadherin related family member 1)
- CELF2 (CUGBP Elav-like family member 2)
- CENPC (centromere protein C)
- CGGBP1 (CGG triplet repeat binding protein 1)
- CNTNAP2 (contactin associated protein 2)
- COL14A1 (collagen type XIV alpha 1 chain)
- COMMD10 (COMM domain containing 10)
- CRYGC (crystallin gamma C)
- CYBB (cytochrome b-245 beta chain)
- CYP27B1 (cytochrome P450 family 27 subfamily B member 1)
- DDX19A (DEAD-box helicase 19A)
- DMAC2L (distal membrane arm assembly component 2 like)
- DNAJA3 (DnaJ heat shock protein family (Hsp40) member A3)
- EDNRB (endothelin receptor type B)
- EED (embryonic ectoderm development)
- EGFR (epidermal growth factor receptor)
- ELAVL1 (ELAV like RNA binding protein 1)
- EML3 (EMAP like 3)
- ERAP1 (endoplasmic reticulum aminopeptidase 1)
- EVL (Enah/Vasp-like)
- FAM162A (family with sequence similarity 162 member A)
- FAM184A (family with sequence similarity 184 member A)
- FFAR3 (free fatty acid receptor 3)
- FLOT1 (flotillin 1)
- FOXG1 (forkhead box G1)
- G3BP1 (G3BP stress granule assembly factor 1)
- HFE (homeostatic iron regulator)
- HSD17B11 (hydroxysteroid 17-beta dehydrogenase 11)
- IPO13 (importin 13)
- ISOC1 (isochorismatase domain containing 1)
- KAT6A (lysine acetyltransferase 6A)
- KHDC4 (KH domain containing 4, pre-mRNA splicing factor)
- KLHL21 (kelch like family member 21)
- LINC00588 (long independently transcribed non-coding RNA 588)
- MTMR7 (myotubularin related protein 7)
- NNT (nicotinamide nucleotide transhydrogenase)
- OSGIN1 (oxidative stress induced growth inhibitor 1)
- PNMA2 (PNMA family member 2)
- PPP1R17 (protein phosphatase 1 regulatory subunit 17)
- PSIP1 (PC4 and SRSF1 interacting protein 1)
- PSMA7 (proteasome 20S subunit alpha 7)
- QTMAN (queuosine-tRNA mannosyltransferase)
- RHOV (ras homolog family member V)
- RPL39L (ribosomal protein L39 like)
- SGCB (sarcoglycan beta)
- SKIC2 (SKI2 subunit of superkiller complex)
- SLC35A1 (solute carrier family 35 member A1)
- STAT5B (signal transducer and activator of transcription 5B)
- TMCO1 (transmembrane and coiled-coil domains 1)
- WASHC5 (WASH complex subunit 5)
